Set: Map2k1 druginhibition mouse GSE39984 sample 1944
Species: Mus musculus
Database: Enrichr library Gene Perturbations from GEO
Study: GSE39984
Set type: genes differentially expressed after knockdown, knockout, mutation or overexpression of the named gene
Resource: http://www.ncbi.nlm.nih.gov/geo/

Up-regulated or higher (292):
Wdr6, Nrp1, Pcna, Mbnl2, Col6a2, H2ac23, Lmo4, Mki67, GM3601, Mb, Rpl14, Vkorc1, LOC100503721, Myl12b, Klhl30, GM19558, Plin2, Casp12, Nalcn, Prnp, Tnc, Apod, Irs1, Cks2, Tax1bp3,
Ugp2, Gm11847, Zfp36l1, Serpina3n, Klhl13, Ppib, H3f5, Anapc5, Mdh1, Myh1, Lrrc15, Malat1, Aspn, Cnp, Eef1a1, Dhrs3, Gab1, Cd59a, Rgs2, Rpl31-ps12, Col8a1, Agrn, Mfap5, Tubb5, Sox10,
Dst, H1f0, Scarb2, Nrep, Anxa5, Synm, Cadm1, Gdf10, Hnrnpa2b1, Jun, Kcna1, Lsp1, Cbx6, Col27a1, Itm2b, Atf3, Pros1, Map1lc3a, Sptan1, S100a8, Ddit4, Fstl1, Tenm3, Islr, Prc1,
Afap1l2, H19, Lrrc8c, Ddah2, LOC100505173, 1110059G02Rik, Fbxo7, H2bc13, Psme4, Enc1, Chl1, Ugdh, Gdpd3, Cnn3, Fhl1, Dpysl3, S100a11, Dcn, Cthrc1, H2az2, Myh2, Fnta, Ppp1cc, Gpx3, Dnajc9,
Nedd4, Eif4a2, Rps27rt, Lrrn3, Rpl14-ps1, Myh4, Dbi, Trp53inp1, Dync1i2, GM19420, Gm13430, Snrpe, Rpl39, Bnip3l, Hcfc1r1, Paics, Kctd12, Tagln, Col1a1, Lims2, Fndc1, Ubc, Egflam, Cryab, Ptma,
Col1a2, Tnnc2, Tspan3, Pcolce, Dek, Plp1, Prss23, Gstp1, Matn2, Tceal9, Moxd1, Cilp, Fkbp9, Gsn, Rps28, Mpz, Pacsin2, Cadm4, Gm12481, Nfix, Itprid2, H1f2, Morf4l2, Ndrg2, Sptbn1,
Lrrc8b, Tnnt3, Igfbp7, Wfdc18, C1qtnf3, Ca3, Hmgn1, Thbs2, Mybpc2, Cfl1, Antxr1, Bgn, Pcyox1, Mapre2, Itgb8, Tuba1b, S100b, Pbk, Rps21, Tmsb10, Mmp14, Cdh11, Tgfb3, Niban1, Reck,
Adam19, Selenom, Pmp22, Stmn1, Oaz1, Spag9, Gm2710, Tubb2b, 1700025G04Rik, Pabpn1, Birc5, Luc7l3, Col6a3, Lamp2, Sash1, Laptm4b, Arpc1b, LOC100504949, Col6a1, Sertad4, Mef2c, Gm5526, P4hb, Adss1, Vim,
Hmgb1, Dpysl2, Ppic, Penk, Col3a1, Dpt, B930025B16Rik, Tprg1l, Papss1, Sparc, Tma7, Pisd-ps1, Serpine2, Tcf4, Olfml3, Sparcl1, Rps27l, Abhd4, Ddx5, Cdk1, Ppia, BC094435, Crip1, Arpc1a, Myl1,
Acta1, Col4a2, Plekho1, Ube2c, Nid1, Col4a1, Morf4l1-ps1, Calm2, H2bc4, Gm4076, Hsp90b1, Plekhb1, Marcks, Col16a1, Loxl1, Itm2a, Lrrc58, Fbn1, Pisd-ps3, Lum, Hadh, Igfbp5, Actb, Itgbl1, Mxra8,
Ubb-ps, Gm6788, Gpm6b, Srsf5, Mylpf, Eid1, Serping1, Fabp5, Rasl11b, Ywhaq, Sorbs1, Higd2a, Tpi1, Stard13, Cd81, Dennd5a, Postn, Rplp2, Lclat1, Pcdh20, Hmgn2-ps1, Hexa, Ddx17, Eno3, Aqp1,
Mmp2, Col5a1, Bnip3, Serpinh1, Acta2, Rnase4, Olfml2b, Shroom2, L1cam, Col5a2, Sat1, Il33, Rps20, Klf9, Mest, Clk1, Rgs16

Down-regulated or lower (308):
Itga7, Pkp1, Sema7a, Rpl34, Hint1, Rpl12, Snhg6, Eif4a1, Apoe, Rack1, Rpl6, Gm10269, Ubald2, 2410006H16Rik, C1qbp, Ccl8, Cxcl13, Ccl9, Clic1, Atf4, Pcolce2, Hsp90ab1, Rhob, S100a6, Cdkn1a,
LOC100048552, Ywhag, Rpl17-ps10, Rpl36al, Rpl36a, Cstb, Phlda1, Eef1e1, Tsc22d1, Id3, Angptl2, Nppb, Pkm, Slc7a1, Gng11, Rps19, Sfrp4, Cxcl14, Rars1, Tmbim1, Plat, Ccl6, Spp1, Anxa7, Timm23, Ugt1a10,
Psmd14, Dusp2, Gzmd, Inhba, Ano6, Actr2, Gm7334, Syde2, Tyrobp, Asns, Psma2, Upp1, Ghitm, Zfas1, Chchd2, Nme2, Mmd, Bhlhe40, Gnl3, Bhlhe22, Ccnd1, Gpx1, Emp3, Nefm, Gas5,
Myl12a, Apex1, Rps19bp1, Stmn2, Glrx5, Pold4, Smoc2, Slc2a3, Eps8, Eif1a, Rps18-ps6, Pdgfra, Prl2c3, Fat1, Vasn, Sin3b, Phc2, Ereg, C1qa, Dusp4, Dhh, Hmga2, Mir100hg, Arpc3, Klk8,
Id1, Sertad1, Atp5mc3, Fau, Neat1, Mid1ip1, Nes, Mdh2, Arpc2, Eif3l, Acot7, Nol12, Igfbp4, Slc3a2, Ucn2, Acsl5, Pfn1, Aig1, Socs5, Fbl, H2-Aa, Timp3, Axl, Reln, Cox5a,
Prkg2, Fbln2, Igfbp3, Lyz2, Klf4, Piezo1, Abhd2, Eif3g, Pgk1, Npc2, Hmga1b, Klf10, Dlk1, Noct, Cnih1, Nav3, Cct6a, Areg, 5830408B19Rik, F13a1, Bmp2, S1pr3, Ubash3b, Nt5e, Myadm,
Ctsk, Pnp, S100a10, Rpl32, Nhp2, Rdh10, Ackr3, Atp1a1, Micall1, Itpripl2, Ank, Kcnn4, Ppa1, Fth1, Mrc1, Ier3, Rpl27a, Pus7, Rps5, Rap1b, Frmd4a, Arl6ip5, Lyz1, Anxa1, Maff,
Map2k3, Fxyd5, Cct2, F2r, LOC630855, Rpl38, Errfi1, Slc6a8, Flt1, Gars1, Set, Rpl13a, Hbegf, Rnf149, Ccn2, Lars1, Dusp6, Fem1b, Lbhd2, Rpl19, Eif2s2, Hprt1, Slc14a1, Abl2, Egr1,
Tnfrsf12a, Lgr6, Sh3kbp1, Ecm1, Actr3, Nckap1, S100a16, Psmb5, Mt2, Acp5, Lgals3, LOC100503055, Cct5, Rpl28, Sgk1, Cox7a2l, Klk6, Tomm20, Emp1, Lrrfip1, Tafa5, Cdkn2b, Dusp5, Tspo, Ctss,
Niban2, Slc7a5, Polr2g, Aldh1a3, Frmd8, Sdc4, Eid2, Egr3, Tnnt2, Cspg4, Septin9, Gda, Mmp13, Ctsl, Jag1, Pla2g7, Tm4sf1, Mcfd2, Tgfbi, Igkv6-23, Sdc1, Gm10221, Rps7, Mgp, S100a3,
Hsd17b12, Cct7, Rpl13, Esd, Hspd1, Nefl, Crabp1, Crlf1, Cd44, Tes, Pde3b, Ngef, Timp1, Oaf, Atp5f1a, Cycs, Cxxc5, Myc, Adgre5, Slc20a1, Atp6v0c, Ifitm3, Tmsb4x, Phlda3, Rpl18,
C1qc, Wfdc17, Pfdn4, Socs2, Tomm22, Arf6, Xpot, Tpst2, Rhoq, Dap, Nars1, Rnd3, Tars1, Ckb, Gzme, Fcgr3, Tnfaip2, Imp3, Csrp2, Rps18, Nfkbia, Srgn, Rps23, Egr2, Mmp9,
Trf, Bag3, Ctsd, Eif4ebp1, Vdac2, Fads3, Rps14
